Organism: Homo sapiens
Source: Enrichr library LINCS L1000 Chem Pert
Set type: genes differentially expressed after treatment with a drug or compound
Resource: https://clue.io/

Up-regulated or higher (76):
- NRP1 (neuropilin 1)
- PNLIPRP2 (pancreatic lipase related protein 2 (gene/pseudogene))
- SNCA (synuclein alpha)
- PVR (PVR cell adhesion molecule)
- PMPCA (peptidase, mitochondrial processing subunit alpha)
- ADRA2B (adrenoceptor alpha 2B)
- PPP1CA (protein phosphatase 1 catalytic subunit alpha)
- EPS15 (epidermal growth factor receptor pathway substrate 15)
- NPBWR2 (neuropeptides B and W receptor 2)
- PDGFRA (platelet derived growth factor receptor alpha)
- ST3GAL6 (ST3 beta-galactoside alpha-2,3-sialyltransferase 6)
- KCND3 (potassium voltage-gated channel subfamily D member 3)
- ADH5 (alcohol dehydrogenase 5 (class III), chi polypeptide)
- CDC14A (cell division cycle 14A)
- FZD1 (frizzled class receptor 1)
- BTF3P11 (basic transcription factor 3 pseudogene 11)
- IFT20 (intraflagellar transport 20)
- PTGDR (prostaglandin D2 receptor)
- RBM15B (RNA binding motif protein 15B)
- NR2F6 (nuclear receptor subfamily 2 group F member 6)
- ITGB3 (integrin subunit beta 3)
- EXTL1 (exostosin like glycosyltransferase 1)
- P2RY2 (purinergic receptor P2Y2)
- NPHP4 (nephrocystin 4)
- NRXN2 (neurexin 2)
- IFT81 (intraflagellar transport 81)
- MFSD1 (major facilitator superfamily domain containing 1)
- TAF6 (TATA-box binding protein associated factor 6)
- ETF1 (eukaryotic translation termination factor 1)
- BRD3OS (BRD3 opposite strand)
- APRT (adenine phosphoribosyltransferase)
- PRPH (peripherin)
- DBI (diazepam binding inhibitor, acyl-CoA binding protein)
- RETREG2 (reticulophagy regulator family member 2)
- ALDH9A1 (aldehyde dehydrogenase 9 family member A1)
- CLEC1B (C-type lectin domain family 1 member B)
- ARL4D (ARF like GTPase 4D)
- ADCY2 (adenylate cyclase 2)
- SMNDC1 (survival motor neuron domain containing 1)
- KDR (kinase insert domain receptor)
- KIAA0894
- TGM1 (transglutaminase 1)
- SMAD3 (SMAD family member 3)
- GPATCH1 (G-patch domain containing 1)
- SYNRG (synergin gamma)
- AP3S2 (adaptor related protein complex 3 subunit sigma 2)
- DNMT1 (DNA methyltransferase 1)
- DTNA (dystrobrevin alpha)
- SHC1 (SHC adaptor protein 1)
- TG (thyroglobulin)
- RRAGA (Ras related GTP binding A)
- ATP2C1 (ATPase secretory pathway Ca2+ transporting 1)
- NR2E3 (nuclear receptor subfamily 2 group E member 3)
- CELF2 (CUGBP Elav-like family member 2)
- SLCO5A1 (solute carrier organic anion transporter family member 5A1)
- PMP22 (peripheral myelin protein 22)
- LMO4 (LIM domain only 4)
- TBC1D1 (TBC1 domain family member 1)
- ALDOA (aldolase, fructose-bisphosphate A)
- MARS1 (methionyl-tRNA synthetase 1)
- GUF1 (GTP binding elongation factor GUF1)
- LONRF3 (LON peptidase N-terminal domain and ring finger 3)
- HUNK (hormonally up-regulated Neu-associated kinase)
- XK (X-linked Kx blood group antigen, Kell and VPS13A binding protein)
- ARHGDIA (Rho GDP dissociation inhibitor alpha)
- RBCK1 (RANBP2-type and C3HC4-type zinc finger containing 1)
- GABPB1 (GA binding protein transcription factor subunit beta 1)
- EPS8 (EGFR pathway substrate 8, signaling adaptor)
- PDE4DIP (phosphodiesterase 4D interacting protein)
- ASRGL1 (asparaginase and isoaspartyl peptidase 1)
- RARB (retinoic acid receptor beta)
- DNAJC6 (DnaJ heat shock protein family (Hsp40) member C6)
- C2CD5 (C2 calcium dependent domain containing 5)
- CYP2W1 (cytochrome P450 family 2 subfamily W member 1)
- CCKAR (cholecystokinin A receptor)
- DCAF11 (DDB1 and CUL4 associated factor 11)

Down-regulated or lower (42):
ILK, CDKN2D, GOLGB1, CALM1, CDC40, FAM149B1, CCL19, ESRRA, SNHG20, TUBB6, CPNE6, BID, COL8A1, ARID4B, ATXN2L, NXT1, ARHGAP19, BABAM2, FAM120A, AURKA, MARF1, DDX19A, DHRS2, ZNF586, DICER1,
SCRN1, PUM2, FTSJ1, IL16, TARBP1, ITIH4, SKP1, CLN8, ARHGAP15, ASGR1, EIF4ENIF1, AKT1, CAPNS1, ATG12, GAPDH, HHEX, KCNF1

Set: CPC014 PC3 24H-d3943-10.0
